Gene set: CPC015 MCF7 6H-temefos-10.0
Species: Homo sapiens
Database: Enrichr library LINCS L1000 Chem Pert
Set type: genes differentially expressed after treatment with a drug or compound
Resource: https://clue.io/

Up-regulated or higher (12):
ABI2 ARID4B CCDC81 DUSP7 FUBP1 ITIH3 KARS1 KAZN MRPS2 ZWINT ZXDB ZXDC

Down-regulated or lower (8):
CTNNA1, LDB3, CRYZ, SMG7-AS1, CD40, CTTN, GRIK1, CBFA2T2
